# CPC005 MCF7 24H-etoposide-10.0

Organism: Homo sapiens
Source: Enrichr library LINCS L1000 Chem Pert
Set type: genes differentially expressed after treatment with a drug or compound
Resource: https://clue.io/

Up-regulated or higher (54):
- IFNW1 (interferon omega 1)
- HTR3A (5-hydroxytryptamine receptor 3A)
- NCR3 (natural cytotoxicity triggering receptor 3)
- DPYSL4 (dihydropyrimidinase like 4)
- SLC29A1 (solute carrier family 29 member 1 (Augustine blood group))
- RFX1 (regulatory factor X1)
- NBR1 (NBR1 autophagy cargo receptor)
- POLR1HASP (POLR1H antisense, pseudogene)
- MEIS3P1 (Meis homeobox 3 pseudogene 1)
- PIGF (phosphatidylinositol glycan anchor biosynthesis class F)
- RIMS2 (regulating synaptic membrane exocytosis 2)
- LRP3 (LDL receptor related protein 3)
- GGCX (gamma-glutamyl carboxylase)
- IGFBP1 (insulin like growth factor binding protein 1)
- PODXL (podocalyxin like)
- DTX2 (deltex E3 ubiquitin ligase 2)
- NPM1 (nucleophosmin 1)
- PPFIBP2 (PPFIB scaffold protein 2)
- MTMR7 (myotubularin related protein 7)
- HUS1 (HUS1 checkpoint clamp component)
- PLXDC1 (plexin domain containing 1)
- ADAMTS8 (ADAM metallopeptidase with thrombospondin type 1 motif 8)
- CA4 (carbonic anhydrase 4)
- ADH5 (alcohol dehydrogenase 5 (class III), chi polypeptide)
- FBXO24 (F-box protein 24)
- NQO2 (N-ribosyldihydronicotinamide:quinone dehydrogenase 2)
- L1CAM (L1 cell adhesion molecule)
- NPEPL1 (aminopeptidase like 1)
- ZRSR2 (zinc finger CCCH-type, RNA binding motif and serine/arginine rich 2)
- ITCH (itchy E3 ubiquitin protein ligase)
- ZNF669 (zinc finger protein 669)
- KRT31 (keratin 31)
- ZNRF4 (zinc and ring finger 4)
- KLHL26 (kelch like family member 26)
- ATP1B1 (ATPase Na+/K+ transporting subunit beta 1)
- GNG5 (G protein subunit gamma 5)
- PGGT1B (protein geranylgeranyltransferase type I subunit beta)
- DDX31 (DEAD-box helicase 31)
- RREB1 (ras responsive element binding protein 1)
- CRYZ (crystallin zeta)
- HTR5A (5-hydroxytryptamine receptor 5A)
- ZP2 (zona pellucida glycoprotein 2)
- PPIA (peptidylprolyl isomerase A)
- PLSCR2 (phospholipid scramblase 2)
- LHCGR (luteinizing hormone/choriogonadotropin receptor)
- KBTBD11 (kelch repeat and BTB domain containing 11)
- ZNF839 (zinc finger protein 839)
- MAP2K2 (mitogen-activated protein kinase kinase 2)
- PNP (purine nucleoside phosphorylase)
- PPP1R14B (protein phosphatase 1 regulatory inhibitor subunit 14B)
- NRIP3 (nuclear receptor interacting protein 3)
- RPA1 (replication protein A1)
- REEP4 (receptor accessory protein 4)
- CLCNKB (chloride voltage-gated channel Kb)

Down-regulated or lower (89):
- ACOT13 (acyl-CoA thioesterase 13)
- ACTB (actin beta)
- ADAM5 (ADAM metallopeptidase domain 5 (pseudogene))
- AHNAK (AHNAK nucleoprotein)
- AMH (anti-Mullerian hormone)
- ANKRD27 (ankyrin repeat domain 27)
- ANKRD36BP2 (ankyrin repeat domain 36B pseudogene 2)
- ANXA3 (annexin A3)
- ANXA5 (annexin A5)
- AP3S2 (adaptor related protein complex 3 subunit sigma 2)
- APAF1 (apoptotic peptidase activating factor 1)
- APOC4 (apolipoprotein C4)
- APPBP2 (amyloid beta precursor protein binding protein 2)
- ARHGEF40 (Rho guanine nucleotide exchange factor 40)
- ARIH2 (ariadne RBR E3 ubiquitin protein ligase 2)
- ARMC8 (armadillo repeat containing 8)
- ARSB (arylsulfatase B)
- ASB1 (ankyrin repeat and SOCS box containing 1)
- ASGR2 (asialoglycoprotein receptor 2)
- ATP5MJ (ATP synthase membrane subunit j)
- BCKDHB (branched chain keto acid dehydrogenase E1 subunit beta)
- BTN3A1 (butyrophilin subfamily 3 member A1)
- C2CD2 (C2 calcium dependent domain containing 2)
- CAMK2G (calcium/calmodulin dependent protein kinase II gamma)
- CAT (catalase)
- CD47 (CD47 molecule)
- CD84 (CD84 molecule)
- CD86 (CD86 molecule)
- CDH18 (cadherin 18)
- CDKL5 (cyclin dependent kinase like 5)
- CENPA (centromere protein A)
- CES3 (carboxylesterase 3)
- CETP (cholesteryl ester transfer protein)
- CHIC2 (cysteine rich hydrophobic domain 2)
- CIAO3 (cytosolic iron-sulfur assembly component 3)
- CLDN9 (claudin 9)
- CNIH1 (cornichon family member 1)
- COA1 (cytochrome c oxidase assembly factor 1)
- COL4A6 (collagen type IV alpha 6 chain)
- COL5A1 (collagen type V alpha 1 chain)
- COL8A2 (collagen type VIII alpha 2 chain)
- DAXX (death domain associated protein)
- DBN1 (drebrin 1)
- DEGS1 (delta 4-desaturase, sphingolipid 1)
- DUSP3 (dual specificity phosphatase 3)
- EIF4G1 (eukaryotic translation initiation factor 4 gamma 1)
- ELF5 (E74 like ETS transcription factor 5)
- ELMO1 (engulfment and cell motility 1)
- FERMT2 (FERM domain containing kindlin 2)
- FGF18 (fibroblast growth factor 18)
- FGFR2 (fibroblast growth factor receptor 2)
- FRAT1 (FRAT regulator of Wnt signaling pathway 1)
- FRAT2 (FRAT regulator of Wnt signaling pathway 2)
- FUBP1 (far upstream element binding protein 1)
- GABRA5 (gamma-aminobutyric acid type A receptor subunit alpha5)
- GABRG2 (gamma-aminobutyric acid type A receptor subunit gamma2)
- GFI1B (growth factor independent 1B transcriptional repressor)
- GK (glycerol kinase)
- GMPR2 (guanosine monophosphate reductase 2)
- GNAS (GNAS complex locus)
- GNB3 (G protein subunit beta 3)
- GNPDA1 (glucosamine-6-phosphate deaminase 1)
- GORASP2 (golgi reassembly stacking protein 2)
- GP9 (glycoprotein IX platelet)
- GPATCH3 (G-patch domain containing 3)
- GPR25 (G protein-coupled receptor 25)
- GRID2 (glutamate ionotropic receptor delta type subunit 2)
- GRK3 (G protein-coupled receptor kinase 3)
- GSTA1 (glutathione S-transferase alpha 1)
- GTF2A1 (general transcription factor IIA subunit 1)
- GUCA2B (guanylate cyclase activator 2B)
- H2BC5 (H2B clustered histone 5)
- HAMP (hepcidin antimicrobial peptide)
- HROB (homologous recombination factor with OB-fold)
- KIFBP (kinesin family binding protein)
- LAGE3 (L antigen family member 3)
- LSR (lipolysis stimulated lipoprotein receptor)
- MYL9 (myosin light chain 9)
- PSME2 (proteasome activator subunit 2)
- RPN1 (ribophorin I)
- SACK1E (scaffolding CK1 anchoring protein E)
- SATB1 (SATB homeobox 1)
- SNCA (synuclein alpha)
- STAT5B (signal transducer and activator of transcription 5B)
- TENT5A (terminal nucleotidyltransferase 5A)
- TFDP1 (transcription factor Dp-1)
- TIMM17B (translocase of inner mitochondrial membrane 17B)
- YJU2 (YJU2 splicing factor homolog)
- ZC2HC1C (zinc finger C2HC-type containing 1C)
